# CPC012 VCAP 24H-rdr 01085-10.0

Organism: Homo sapiens
Source: Enrichr library LINCS L1000 Chem Pert
Set type: genes differentially expressed after treatment with a drug or compound
Resource: https://clue.io/

Up-regulated or higher (14):
AOX1, APOC4, APRT, ARPC2, ASGR2, BNC2, BRCA2, CALM1, CEP83, COG7, CROCC, FOXG1, H4C4, HNRNPH2

Down-regulated or lower (20):
CLTA CD40 CXCL2 HAVCR1 GMNN RNMT IFNW1 NR4A3 PPP1R14B ATP2B1 IFNGR1 COPZ1 ABHD5 IL6ST HTR5A BRD3OS NPAS2 ADCK2 TAF6 DTNA
